Phenytoin (sodium)_AN3 CA
Homo sapiens, Harmonizome dataset Tahoe Therapeutics Tahoe 100M Perturbation Atlas

Phenytoin (sodium) perturbation in AN3 CA cell line (Tahoe Therapeutics)

Set type: drug perturbation
Association: gene-drug perturbation associations by differential expression of gene following drug perturbation
Measurement: gene expression by RNA-seq

Increased expression (100):
- MEST (mesoderm specific transcript)
- GSE1 (Gse1 coiled-coil protein)
- LOC112694756 (uncharaterized LOC112694756)
- EIF4H (eukaryotic translation initiation factor 4H)
- KAZN (kazrin, periplakin interacting protein)
- TUBB (tubulin beta class I)
- PABPC1 (poly(A) binding protein cytoplasmic 1)
- FGFR1 (fibroblast growth factor receptor 1)
- VEGFA (vascular endothelial growth factor A)
- MEOX2 (mesenchyme homeobox 2)
- TPK1 (thiamin pyrophosphokinase 1)
- PRRC2A (proline rich coiled-coil 2A)
- MKI67 (marker of proliferation Ki-67)
- DLG1 (discs large MAGUK scaffold protein 1)
- SEPTIN11 (septin 11)
- TMSB4X (thymosin beta 4 X-linked)
- TSHZ2 (teashirt zinc finger homeobox 2)
- FCHSD2 (FCH and double SH3 domains 2)
- PDE4D (phosphodiesterase 4D)
- PRRC2B (proline rich coiled-coil 2B)
- RPL3 (ribosomal protein L3)
- SHROOM3 (shroom family member 3)
- BTBD3 (BTB domain containing 3)
- APBB2 (amyloid beta precursor protein binding family B member 2)
- USP3 (ubiquitin specific peptidase 3)
- RPLP0 (ribosomal protein lateral stalk subunit P0)
- EYA1 (EYA transcriptional coactivator and phosphatase 1)
- PRKDC (protein kinase, DNA-activated, catalytic subunit)
- EEF2 (eukaryotic translation elongation factor 2)
- VCL (vinculin)
- ADGRA3 (adhesion G protein-coupled receptor A3)
- ITGAV (integrin subunit alpha V)
- FTH1 (ferritin heavy chain 1)
- FUT8 (fucosyltransferase 8)
- EEF1A1 (eukaryotic translation elongation factor 1 alpha 1)
- RAD23B (RAD23 nucleotide excision repair protein B)
- HSP90AB1 (heat shock protein 90 alpha family class B member 1)
- RAD51B (RAD51 paralog B)
- FLNA (filamin A)
- KPNB1 (karyopherin subunit beta 1)
- ZFAND3 (zinc finger AN1-type containing 3)
- SOX6 (SRY-box transcription factor 6)
- DOCK3 (dedicator of cytokinesis 3)
- SREK1 (splicing regulatory glutamic acid and lysine rich protein 1)
- HUWE1 (HECT, UBA and WWE domain containing E3 ubiquitin protein ligase 1)
- HSPA8 (heat shock protein family A (Hsp70) member 8)
- MATR3 (matrin 3)
- CAPRIN1 (cell cycle associated protein 1)
- PRKN (parkin RBR E3 ubiquitin protein ligase)
- PELI1 (pellino E3 ubiquitin protein ligase 1)
- PSMD14 (proteasome 26S subunit, non-ATPase 14)
- UBA6 (ubiquitin like modifier activating enzyme 6)
- TRAPPC9 (trafficking protein particle complex subunit 9)
- FIP1L1 (factor interacting with PAPOLA and CPSF1)
- CAMTA1 (calmodulin binding transcription activator 1)
- PIAS1 (protein inhibitor of activated STAT 1)
- HNRNPA1 (heterogeneous nuclear ribonucleoprotein A1)
- UTRN (utrophin)
- RANBP17 (RAN binding protein 17)
- SKIL (SKI like proto-oncogene)
- EIF4G1 (eukaryotic translation initiation factor 4 gamma 1)
- HIPK2 (homeodomain interacting protein kinase 2)
- TAPBP (TAP binding protein)
- SECISBP2L (SECIS binding protein 2 like)
- MACF1 (microtubule actin crosslinking factor 1)
- PDE4B (phosphodiesterase 4B)
- ARID1A (AT-rich interaction domain 1A)
- NIN (ninein)
- CTNNA1 (catenin alpha 1)
- RHOA (ras homolog family member A)
- RACK1 (receptor for activated C kinase 1)
- EHMT1 (euchromatic histone lysine methyltransferase 1)
- NUMA1 (nuclear mitotic apparatus protein 1)
- SMCHD1 (structural maintenance of chromosomes flexible hinge domain containing 1)
- NFIX (nuclear factor I X)
- ARL15 (ARF like GTPase 15)
- SRRM2 (serine/arginine repetitive matrix 2)
- PPP1R9A (protein phosphatase 1 regulatory subunit 9A)
- YES1 (YES proto-oncogene 1, Src family tyrosine kinase)
- DOCK1 (dedicator of cytokinesis 1)
- PCDH7 (protocadherin 7)
- PRKACB (protein kinase cAMP-activated catalytic subunit beta)
- SRSF11 (serine and arginine rich splicing factor 11)
- CS (citrate synthase)
- TCP1 (t-complex 1)
- MTMR3 (myotubularin related protein 3)
- SGCE (sarcoglycan epsilon)
- SMG7 (SMG7 nonsense mediated mRNA decay factor)
- ATG10 (autophagy related 10)
- MPRIP (myosin phosphatase Rho interacting protein)
- BAZ1B (bromodomain adjacent to zinc finger domain 1B)
- SS18 (SS18 subunit of BAF chromatin remodeling complex)
- FN1 (fibronectin 1)
- GMPS (guanosine monophosphate synthase)
- NLN (neurolysin)
- CEP250 (centrosomal protein 250)
- UBR5 (ubiquitin protein ligase E3 component n-recognin 5)
- OLA1 (Obg like ATPase 1)
- NR6A1 (nuclear receptor subfamily 6 group A member 1)
- SFTPA2 (surfactant protein A2)

Decreased expression (100):
VIM PTMA GAPDH IMMP2L HMGA2 RPS27A IER3 IGF2R LINGO2 TMSB10 RAB7A FLNB CANX PEG10 HSP90B1 ANO6 PRKG1 MXI1 UBC RPS6 SCD TEAD1 NAMPT WSB1 SLC38A2
SMYD3 NAP1L1 AHNAK RPL23 TRPM7 NDRG1 INTS6 ZEB1 PLOD2 CTBP2 PPFIA1 NFATC3 ADIPOR2 NT5C2 PLS3 PHF21A SPPL3 PUM2 PGK1 MYOF RFX2 ACTG1 KDM5B ANKRD12 PHIP
RPL26 SMAD3 TPST1 TBL1XR1 FOXO3 PHF3 HMGB2 NFAT5 JMJD1C FBXL2 HSPA9 CADM2 ZCCHC7 NUCKS1 UST SBNO1 HBP1 JARID2 HSPA5 ENO1 SMC4 NSD3 RHEB PKM CNNM2
CLIP2 OGA RPL37A DMXL1 AKAP12 ERBIN FAM13B ARID4B ATP6V1H RPLP2 RAI1 ARHGAP12 RPS12 RPS10 PRLR LMO4 KMT2E FUS MAP4K5 TSC22D2 FBXO11 UVRAG ERC2 ZYG11B TRA2A
